Gingerol
Homo sapiens, Enrichr library LINCS L1000 Chem Pert Consensus Sigs

Set type: genes differentially expressed after treatment with a drug or compound
Resource: https://maayanlab.cloud/sigcom-lincs/#/Download

Up-regulated or higher (248):
AAMDC, ABCA8, ABHD17B, ACKR3, ACTB, ADAM10, ADAM28, ADAM9, ADH1B, ADH1C, AHCYL2, AKAP12, AKIRIN1, ALG8, ALOX5AP, ANXA3, ANXA6, AOX1, AP2B1, ARG1, ARHGAP44, ARMCX2, ATP6V1D, ATP8B4, AURKB,
AZGP1, BAD, BAG4, BCHE, BCL2A1, BDH2, BEX1, BHMT, BHMT2, BMP2, BMPR1A, BNC2, BOP1, BPHL, BST2, BTNL8, CA2, CACNB2, CAND2, CAP2, CARHSP1, CCDC68, CCL5, CD177, CD59,
CD96, CDC20, CDK14, CDK9, CFH, CFHR2, CGA, CHGA, CHL1, CLDN8, CLNS1A, COG5, COG7, COL4A6, COPA, CORO1A, CPM, CRK, CSRP2, CST7, CTSG, CXCL14, CYP26B1, DDX3Y, DDX60,
DHDDS, DMD, DNAJA3, DPT, EDF1, EIF1AY, EPB41L3, ERAP2, ERLIN2, ETS1, FABP4, FBXL12, FERMT1, FGFR1, FHL1, FKBP11, FKBP1B, FLRT3, FSD1, FXYD6, GATM, GLTP, GPM6B, GPR171, GPR65,
GPX3, GSTT1, HBB, HERC5, HOPX, HPGD, HPGDS, HPRT1, HSD17B2, ID4, IFI44L, IFI6, IFIT1, IFIT3, IFITM1, IFITM2, IFITM3, IL1A, IL1B, IMPA2, ISCU, ISG15, JPT1, KCNJ15, KDM5D,
LAMTOR3, LMO4, LPAR1, LRRC17, MAP3K8, MDFIC, ME2, MECOM, MGAM, MMP10, MRS2, MRTO4, MT1E, MX1, MX2, NANOG, NAP1L2, NARS2, NAV3, NEFH, NFATC3, NKG7, NMRK1, NOVA1, NQO2,
NT5C2, NUP85, OASL, OLFM1, P2RX4, PAK1, PCNA, PCSK1N, PCYOX1, PDGFRL, PDIA3, PDZD2, PEG3, PLA2G2A, PLP1, PLPBP, PLPP3, PNMA8A, PPP1CA, PPP1R12A, PRMT1, PTGER4, PTPRN2, PTPRZ1, RAB11FIP1,
RAB8B, RAD23B, RANBP9, RARRES2, RBBP8, RBP1, RCAN1, RCAN2, RFC2, RSAD2, RSF1, RSL1D1, SCG5, SCGB2A2, SDC1, SERPINF1, SERPINI1, SFRP1, SLAMF7, SLC25A24, SLC2A10, SLC4A4, SMAD4, SMC5, SNX10,
SOD2, SORD, SORL1, SPARCL1, SPINK1, SRI, SRPX, SRPX2, SST, STK10, STK26, STX3, SUV39H1, SYNGR3, TACC1, TATDN2, TBC1D1, TCEAL2, TCF21, TDO2, TDP2, TENT5A, TGFBR3, THAP12, TMEM100,
TNFAIP6, TNNT1, TSPAN12, TSPAN13, TTC39A, TUSC3, TWIST1, TXNDC9, UBE2E1, UCHL1, UGP2, UNG, USP9Y, VASH2, VAT1, VPS28, VPS35, WASHC5, WLS, WWTR1, YME1L1, ZNF91, ZSCAN18

Down-regulated or lower (246):
SMC1A, COL10A1, MALL, ACSL5, ZMYM2, NRN1, OLFM4, PDP1, CDKN2C, OSBPL3, UBE2E3, GDF15, FOSB, ST6GALNAC2, HPCAL1, COL6A3, CCN3, IPO13, PLXND1, PNPLA2, MELK, MGP, CCL2, HMGN3, MAGEA3,
OLA1, NRGN, IKBKE, CRTC3, POLR2I, NTRK2, LGALS2, CD79A, CFB, APOLD1, HSPG2, IER5, APOD, SLCO4A1, KLK10, MED13, LHFPL2, SLC2A1, COL9A3, CD44, MSLN, GNAS, BIK, PI3, LSM5,
CD4, IGFBP2, MTIF2, SLC7A7, MYLK, PCDH9, PASK, PPP1R16B, TFRC, HOXC6, NPIPA1, BHLHE41, RPIA, IGFBP5, SC5D, GRHPR, TGFBI, MMP7, PTPN18, KRT5, QPCT, HERPUD1, MARCO, MUC4, SORBS2,
NPTX2, ID2, CHI3L1, PPP1R3C, NKX3-1, PKM, HGSNAT, LMO2, MAMLD1, TTC3, HDAC9, LIMS1, ATP5F1E, UBAP2, ICAM2, RARRES1, PTGDS, CALR, CST6, TNFRSF11B, LRRC23, TRAF5, TNIK, NMU, NDP,
TRIM2, ITPRID2, ZBTB18, HSPA8, NFE2L3, CAST, S100A10, TRIM29, STEAP3, TIMM9, IRS2, FURIN, FOLR1, DEFA5, TRIB2, SLC6A14, PRKCA, ARID1A, FXYD5, COMT, EML3, SOX9, ARMCX6, RUBCNL, CCL21,
VTCN1, TIAM1, RTN1, CDC42EP1, SLC5A6, LIMCH1, TM4SF1, HLA-DQA1, GABRE, DNAJC6, CD9, SLC25A5, DNAJB2, PEG10, MET, ABCC1, TGM2, EPS8, COX7A1, MUC16, SFXN3, RUNX1, CYCS, NELL2, TIMP1,
KRT17, IL7, FOXC1, GTPBP8, DEFA6, CEMIP, CSTA, PMEPA1, SLC12A2, KDM5C, PEX11A, HMGCS1, PTMS, MCCC2, TMC5, MFGE8, INSIG1, LTBP2, NNMT, NPY, HSPA1A, SLCO3A1, REG1B, PAX5, SLC7A1,
CEACAM5, C3, CTSH, EMP1, ABCC3, ATF4, LGR5, HOXB2, EPHX1, BGN, DSG3, ECM1, NSDHL, KRT81, ELF3, CLTB, COMP, GABRP, DKK1, TSC22D1, MYB, ANPEP, FN1, SLC2A3, DHCR24,
SULF1, MAZ, PRAME, CLMN, MAFB, GRB7, ASXL2, REG1A, CIAO3, PTPRK, NT5DC2, FAM171A1, TPPP3, PTPRE, GPRC5A, S100A8, TLN1, LGALS3, DACH1, ARNT2, SCD, FDFT1, ST6GAL1, RAPGEF5, ADCY1,
KLK6, AQP3, HLA-DMB, PRUNE2, HACD2, HSPH1, SYBU, CRIP1, MOK, KCNN4, PMP22, TCF7, HIGD2A, SOX11, HSD17B11, FADS1, CTNND1, PCP4, GMPR, SERPINA1, SGK1
